Organism: Homo sapiens
Source: Enrichr library LINCS L1000 Chem Pert
Set type: genes differentially expressed after treatment with a drug or compound
Resource: https://clue.io/

Up-regulated or higher (40):
- PRR14 (proline rich 14)
- KLHDC8A (kelch domain containing 8A)
- EI24 (EI24 autophagy associated transmembrane protein)
- SULT1E1 (sulfotransferase family 1E member 1)
- HLA-DRA (major histocompatibility complex, class II, DR alpha)
- GRM1 (glutamate metabotropic receptor 1)
- GNA15 (G protein subunit alpha 15)
- ATP2B1 (ATPase plasma membrane Ca2+ transporting 1)
- FBXO9 (F-box protein 9)
- PRR5 (proline rich 5)
- CDC14B (cell division cycle 14B)
- ENPP1 (ectonucleotide pyrophosphatase/phosphodiesterase 1)
- APMAP (adipocyte plasma membrane associated protein)
- CALHM2 (calcium homeostasis modulator family member 2)
- MLEC (malectin)
- CCDC40 (coiled-coil domain 40 molecular ruler complex subunit)
- MLF1 (myeloid leukemia factor 1)
- CACNA1I (calcium voltage-gated channel subunit alpha1 I)
- CYCS (cytochrome c, somatic)
- PSORS1C2 (psoriasis susceptibility 1 candidate 2)
- CD80 (CD80 molecule)
- CEND1 (cell cycle exit and neuronal differentiation 1)
- LGALS14 (galectin 14)
- AGER (advanced glycosylation end-product specific receptor)
- PTPN21 (protein tyrosine phosphatase non-receptor type 21)
- PPFIBP2 (PPFIB scaffold protein 2)
- TBC1D1 (TBC1 domain family member 1)
- ERO1A (endoplasmic reticulum oxidoreductase 1 alpha)
- KCND3 (potassium voltage-gated channel subfamily D member 3)
- TMEM230 (transmembrane protein 230)
- KBTBD11 (kelch repeat and BTB domain containing 11)
- EPS8L1 (EPS8 signaling adaptor L1)
- AFF1 (ALF transcription elongation factor 1)
- KLHL26 (kelch like family member 26)
- DYNLT3 (dynein light chain Tctex-type 3)
- ORC1 (origin recognition complex subunit 1)
- IL22RA1 (interleukin 22 receptor subunit alpha 1)
- INTS9 (integrator complex subunit 9)
- FBXO7 (F-box protein 7)
- CEP290 (centrosomal protein 290)

Down-regulated or lower (35):
- AOPEP (aminopeptidase O (putative))
- AQP1 (aquaporin 1 (Colton blood group))
- ARFRP1 (ARF related protein 1)
- ARID3B (AT-rich interaction domain 3B)
- ASAP3 (ArfGAP with SH3 domain, ankyrin repeat and PH domain 3)
- ASGR2 (asialoglycoprotein receptor 2)
- ATF6 (activating transcription factor 6)
- BLOC1S1 (biogenesis of lysosomal organelles complex 1 subunit 1)
- CACNB1 (calcium voltage-gated channel auxiliary subunit beta 1)
- CBFA2T2 (CBFA2/RUNX1 partner transcriptional co-repressor 2)
- DEPDC5 (DEP domain containing 5, GATOR1 subcomplex subunit)
- DNAJC6 (DnaJ heat shock protein family (Hsp40) member C6)
- DRD1 (dopamine receptor D1)
- DSP (desmoplakin)
- ELK4 (ETS transcription factor ELK4)
- ESS2 (ess-2 spliceosome associated protein)
- FAM53B (family with sequence similarity 53 member B)
- HESX1 (HESX homeobox 1)
- ISL1 (ISL LIM homeobox 1)
- KIF15 (kinesin family member 15)
- PGRMC1 (progesterone receptor membrane component 1)
- PTGDR (prostaglandin D2 receptor)
- TNPO2 (transportin 2)
- XBP1 (X-box binding protein 1)
- ZNF783 (zinc finger protein 783)
- ZNF79 (zinc finger protein 79)
- ZNF821 (zinc finger protein 821)
- ZNF862 (zinc finger protein 862)
- ZNF91 (zinc finger protein 91)
- ZNHIT2 (zinc finger HIT-type containing 2)
- ZNHIT3 (zinc finger HIT-type containing 3)
- ZNHIT6 (zinc finger HIT-type containing 6)
- ZSCAN12 (zinc finger and SCAN domain containing 12)
- ZSCAN16 (zinc finger and SCAN domain containing 16)
- ZYX (zyxin)

Gene set: CPC005 HA1E 24H-cgs 15943-10.0
